Organism: Mus musculus
Source: Enrichr library RNAseq Automatic GEO Signatures Mouse
Set type: genes differentially expressed between conditions of a GEO RNA-seq study

Up-regulated or higher (250):
Ank3, Dgat2, Sdr9c7, Defb14, Klk11, Pim1, Vsig10l, Rnf11, Cldn4, Spink5, Foxn1, Phlda1, Snx8, Mal2, Tmprss11b, Scnn1a, Ubtd1, Fads2b, Clic3, Ugcg, Tmprss11e, Glyat, Abca12, Sptssb, Smtnl2,
Tom1, Crb3, Nkpd1, Sbsn, Upp1, Endou, Ablim1, Ankrd35, Adgrf2, Mxd1, Cers3, Dapk2, Arhgef10l, Gprc5a, Fxyd5, Hbegf, Nat8l, Slc8b1, Il33, Ell2, Cyp4f39, Tgm1, Ralb, Pnpla1, Adap1,
Tmem184a, Ngef, Gdpd3, Crabp2, Pstpip2, Cpa4, Rnf222, Mocos, Lss, Slc27a4, Metrnl, Cdkn1a, Psapl1, Srxn1, Ifi202b, Sgpp2, Pitx1, Alox12b, Stx11, Abhd6, Rdh12, Dsg1b, Bag2, Rhbg, Tmem154,
Me1, Teddm3, Ereg, Plekhg1, Ttc9, Plekhn1, Elovl7, Gsta5, Ly6m, Smagp, Mall, Blnk, Pla2g4f, Sort1, Fermt3, Gm94, Ptk6, Fchsd1, Clcf1, Plcd1, Bmp2k, B4galnt3, Tmem45b, Aldh3b2, Neu2,
Stx19, Tmem125, Klk13, Tubb2a, Aqp5, Bicd2, Atp13a4, Pea15a, Sp6, Grhl3, Lce3d, Pinlyp, Lcp1, Rhov, Mal, Gm18445, Gk, Pthlh, Nherf1, Elovl1, Aldh1a3, Tnfaip2, Samd10, Sprr2j-ps, Aloxe3,
Gm7897, Nbeal2, Lypd3, Hebp2, Degs2, Ceacam19, Nrarp, Gsta4, Tent5b, Agpat3, Klf4, Ptgr1, Cysrt1, Tlcd3a, Sult2b1, P2ry2, Rabgap1l, Anxa1, Shb, Acat2, Pcdh1, Gpx2, Cst6, Ankrd22, Pof1b,
Bpifc, Ccdc9b, Rap1gap, Sqor, Trim16, Ppard, Cyp3a13, Shroom3, Bspry, Alas1, Creb3l3, Tubb3, Evpl, Rhof, Slfn2, Pdlim2, Gsta1, Cgref1, Nfe2l3, Ly6d, Ifi204, Lipg, Ttc22, Septin5, Acer1,
Pla2g4d, Grhl1, Tubb2b, Tmem40, Pla2g4e, Atg9b, Rab11fip1, Cemip, Ndrg2, Map2, Aacs, Arc, Dsc2, Klk10, Slc10a6, Dnase1l3, Krt13, Acss2, Atp6v1b2, Lgalsl, Atp6v0a4, Mpzl3, Bfsp1, Slc5a1, Tgm3,
Bnipl, Spred3, Alox12, Samhd1, Muc15, Ivl, Zdhhc13, Tmem79, Plk3, Tinagl1, Elovl4, Slc7a11, Sprr2g, Ppfia3, Idi1-ps1, 6430548M08Rik, Trex2, Idi1, Hpgds, Zswim4, Abtb2, Cadm4, Slc52a3, Cldn8, Glrx,
Fut2, Epn3, Rap1gap2, Fcna, Ephx3, Pmvk, Nipal1, Nipal4, Bicdl2, Eps8, Pla2g4b, Atp2c2, Tmprss4, Gltp, Sack1a, Kyat1, Hmox1, Myo5b, Ovol1, Homer3, Cbr3, Nebl, Rps6kb2, Nectin4, Atp11b

Down-regulated or lower (250):
Bmp1, Susd2, Phldb2, Nlrc5, Chst12, Cdca7, Ahr, Dsg2, Clca3a2, Postn, Nrm, Cavin3, Apoc1, Medag, Tnfrsf18, Uhrf1, Eif4e3, Psmb9, Fgf13, B2m, Krt24, Pou2f3, Cxadr, Scpep1, Shmt1,
Ifi27, Dennd2b, H2-K1, Rps27a-ps2, Mcm6, Six5, Acp3, Pou3f1, Kcnj15, Sgk1, Nfix, Igfbp6, Steap4, Tmem176b, Cyp1b1, Rasgef1b, Ccl11, Orm1, Rpa2, Ccl27a, Kcnip3, Ormdl3, Ccl27al, Hlf, Umps,
Dbp, Krt15, Lrrc8d, Cntfr, Rbm43, Prss23, Guca2a, Gata3, Mthfd1, Jag2, Timeless, Lrp4, Ccl21a, Trp53i11, Slc12a4, Igfbp4, Zfp708, Plod3, Epb41l3, Popdc3, Arl4a, Amer2, Lrrc4, Plod1, Cables1,
Mgll, Pdgfc, Arhgap25, Kcnh1, Gpnmb, Rab32, Phospho1, Hspg2, Fbxo32, Ifi27l2a, Fgfr2, Khk, Fam241a, Gpc4, Wnt10a, Npepl1, Wnt3, Ackr4, Plagl1, Dlk2, Trabd2b, Sox21, Abcg2, Aqp9, Ltbp4,
Evc, Kansl1l, Sox6, Hmgn2, Bcam, Tmem176a, Cstpp1, Tpbg, Fpgs, Card10, Ccn2, Ntf3, Ccdc80, Tgif2, Sostdc1, Cbs, Msh2, Mab21l4, Txnip, Sprr2a3, Crip2, Slc29a1, Parm1, Gstm2, Gm5859,
Tns3, Bmp4, Atad2, Camta1, Dtl, Paics, Gas1, Hip1, Tsc22d3, Heph, Clu, Cdca7l, Serpinb10, Slc1a4, Glul, Lgmn, Il1r2, P4ha3, Tslp, Sprr2a1, Crip1, Moxd1, Adamts1, Zfpm1, Thbs1,
Pdcd4, Gga2, Agrn, Atic, C1qtnf12, Clca3a1, Megf6, Fras1, BC064078, Panx1, Serpinh1, Ucp2, Fas, Apoe, Ifitm3, Gdpd2, Ptn, Tfap4, Lrig3, Tgfb3, Fcgbp, Efs, Lgr4, Anxa6, Oat,
Icam1, Fam180a, Smpdl3a, Tspear, Nuak1, Stmn1, Rgcc, Spred2, Gna14, Arhgdib, Fgfr3, Antxr1, Cxcl14, Exosc6, Irx4, Cdc6, H2-Q4, Arhgap24, Olig1, Slco3a1, Sema3c, Col7a1, C1s1, Aff3, Il11ra3,
C1ra, Rpl23a-ps3, Adgra3, Mill1, Hpgd, Axin2, Lamb2, Oas1f, Slc39a13, Col17a1, Ung, Kcns3, Art4, Adgrg6, Boc, Lhx2, Sting1, Sh3bp4, Crim1, Dll1, Tnfrsf21, Pyy, Tgfb2, Lama5, Pde4b,
Sox4, Tbc1d8, Sectm1a, Vwa5a, Cdt1, Slc27a3, Npl, Col12a1, Crispld2, Large2, Smoc2, Fam20c, Rbbp8, Nedd9, Chst2, Trp73, Nynrin, Pdgfa, Col16a1, Marveld1, Thy1, Ctnnal1, Wnt16, Vegfd, Tjap1

Gene list: Squamous Presence Absence Tgf-Beta GSE64867 1
Study: GSE64867
